Organism: Mus musculus
Source: Enrichr library RNAseq Automatic GEO Signatures Mouse
Set type: genes differentially expressed between conditions of a GEO RNA-seq study

Up-regulated or higher (250):
Fmo3, Fndc4, Ap2a2, Rtp3, Tmem86b, Tmie, Atf5, Gas6, Spsb3, Parp3, Treh, Ikbke, Pgd, Abtb2, Gsta1, Saa1, Exo5, Gm11843, Sumo3, Nicn1, Flywch1, Arhgdia, Cgn, S1pr1, Litaf,
Lrfn3, Efna1, D930048N14Rik, Rpa2, Clock, Rpusd4, Lcn2, St6galnac6, Ppa1, Zfp41, Ctsl, Orm1, Qsox1, Hapln4, Sgpl1, Pld1, Slc41a2, Tfcp2, Fgg, Cavin3, Nol3, Samd1, Arfgap2, Mtmr4, Mt2,
Bbc3, Il13ra1, Slc11a2, Fga, Hjv, Rab17, Serpina3n, Tgm2, Tmprss2, Cdk20, Sat2, Prg4, Gfod2, Trim2, Serpina3m, Avpr1a, Calr, Zbtb5, Kifc3, Cyb561, Itih3, Itpk1, Naprt, Cd63, Ifitm2,
Galnt2, A1bg, Ang, Kdm4a, Dennd2b, Stra6l, Pnrc1, Dact2, Mreg, Rfxank, Dpp9, Nedd4l, Itga5, Mad2l2, Tpi1, Magix, Ptrh1, Map7d1, Atp2b2, Slc37a1, Cyp3a13, Lgalsl, 4931414P19Rik, Pnkd, Edem1,
Apoa4, Mical2, Pxdc1, Gltpd2, Stx4a, Pdia6, Derl3, Gmds, Sigmar1, Chi3l1, Syne4, Isyna1, Gdf15, Pde9a, Dtx4, Nek4, Acnat1, Cd68, Amt, Slc1a4, Arhgef19, Sowahb, Tmem38b, Cdpf1, Mypop,
Tjp3, Lbp, Nhej1, Jak3, Lasp1, RP23-145I16.3, Mb21d2, Pter, Dap, Elf3, Slc30a10, Ptk6, Ggt6, Sigirr, Nupr1, Fbxo44, Cyp20a1, Il4ra, Pnp, Ccdc120, Irf1, St3gal1, Arhgef5, Tars1, Nfasc,
Dnajc12, Snrnp40, Crp, Atp11a, Nelfb, Marveld3, Pi4k2a, Rpap3, S100a11, Coq8a, Coq8b, Saa2, Cyp2b10, Loxl4, Rhbdf2, Als2cl, Fcor, Asap2, Mt1, Abhd8, Pid1, Orm2, Il18bp, Sptlc2, Atp6v1b2,
Acnat2, Tnfaip2, Nfil3, Slc44a1, Bbs9, Clpx, Shfl, Slc3a1, Sult2a7, Ptgr1, Hp, Gsta5, Rnd1, Itih4, Lrg1, Ces1b, Fgb, Ppp1r3c, N4bp3, Hpx, Cldn1, Bcl7c, Slc45a3, Tpm1, Cyp2c39,
Slc39a1, Gatd1, Sult1a1, Slc48a1, Tubb2a, Gldc, Plppr2, Crip2, Hacl1, Prtn3, Chka, Esr1, Chst13, Dhrs9, Krt18, Net1, Hspb1, Nnmt, Stt3b, Cenpm, Krt8, Fth1, Tpst2, S1pr2, Thpo,
Tm6sf2, Nqo1, Plin3, Scly, Map3k14, Orm3, Fgl1, Gm10241, Vps37b, Gm9531, Tmem150a, Pdgfc, Bmal1, Ypel2, Nucb2, Apcs, Zbed3, Prepl, Mtmr11, Pdia4, Zfat, Ctsc, Tnfrsf1a, Srms, Pnpla6

Down-regulated or lower (250):
Aadat, Abcb4, Abcb7, Abcd3, Acaa1b, Acadsb, Acbd5, Acy3, Adgrv1, Ak2, Akr1c14, Alas2, Amacr, Amd1, Aox1, Ap3m1, Aqp4, Arhgap26, Arid4b, Arl6ip1, Aste1, Atl2, Atp6-ps, Bbox1, Bcl6,
Bhlhb9, Bhlhe41, Birc5, Bkgd, Blnk, Bmp5, Bmp7, Btbd19, C6, Ca1, Ca3, Cabyr, Cadm3, Carmil1, Casp8, Ccna2, Ccnb1, Ccnb2, Ccne1, Ccnt1, Cdc20, Cdca3, Cdk1, Cenpk, Ces1e,
Ces2a, Ces2e, Ces3a, Ces3b, Ces4a, Cfap20dc, Chchd2l2, Chuk, Ciart, Cip2a, Cmtm6, Col14a1, Coq10a, Coq10b, Cpa6, Cryl1, Cyp2c67, Cyp2f2, Cyp2u1, Cyp4a12a, Cyp4a12b, Cyp4v3, Cyp7b1, Cytip, Dclre1a,
Ddhd2, Decr2, Degs1l, Disp2, Dmd, Dnaja2, Eeig1, Enpp2, Ephx1, Erbb4, Erg, Exoc5, Fabp1, Fads2, Fads3, Fbln5, Gask1a, Gba2, Gbp10, Gch1, Gcnt2, Rgs16, Ghr, GM10025, Gm10222,
Gm20121, Gm20605, Gm826, Golm2, Gpc1, Gpcpd1, Gpd2, Gpm6a, Grem2, Gucy1a1, Gys2, Hcn3, Hdc, Hectd2, Hmmr, Hsd3b5, Hycc2, Igfbp7, Igsf10, Il12rb1, Il1rap, Kcnk5, Kif20a, Klf10, Knstrn,
Kpna2, Lama3, Larp4, Lcorl, Lifr, Lin7c, Lipc, Lipg, Lpin1, Lrp2, Lrrc40, Mafb, Marchf8, Mbd1, Mbnl1, Mcm10, Mfsd2a, Mki67, Mme, Mob1b, mt-Atp6, mt-Atp8, mt-Co3, mt-Nd1, mt-Nd2,
Mtpn, Mup-ps12, Mup-ps14, Mup-ps16, Mup-ps19, Mup-ps7, Naa50, Nampt, Narf, Nectin2, Nek7, Nmrk1, Noct, Nolc1, Nox4, Nrep, Olfm3, Osbpl3, Otc, P2ry1, Pank3, Paqr7, Pcsk4, Pdk1, Pdp2,
Per1, Pfkfb3, Phf20l1, Pim3, Pklr, Pla2g6, Plscr4, Pltp, Pnldc1, Podn, Ppat, Ppp1r10, Ppp1r2, Prc1, Prex2, Prnp, Prpf39, Pygl, Racgap1, Raet1d, Rapgef4, Rassf3, Rb1cc1, Rbm12, Rhbg,
Rrm2, Rrn3, Rtn4ip1, Selenbp2, Sepsecs, Sh3bgrl, Slc15a5, Slc25a16, Slc25a30, Slc2a2, Slc2a5, Slc30a9, Slc39a4, Slc5a6, Slc60a2a, Slco1a1, Slfn5, Srd5a1, Stim2, Styk1, Sucnr1, Sulf1, Susd4, Synj2, Tbcel,
Me1, Tdo2, Tesmin, Tgfbr1, Tie1, Tle1, Tmed5, Tmem88, Tmx4, Top1, Tpd52l1, Tsku, Tspan12, Ttc39c, Ube2c, Ugt2a3, Ugt2b1, Ugt2b38, Ugt2b5, Ugt3a1, Usp2, Wee1, Yod1, Ythdf3, Zfand6

Gene set: Timecourse Hepatocytes Paracetamol Treatment GSE132368 2
Study: GSE132368
